Organism: Homo sapiens
Source: Enrichr library Sciplex Drug Perturbation Signatures 2025
Set type: genes differentially expressed after treatment with a drug or compound
Resource: https://jaspar.elixir.no/

Up-regulated or higher (498):
ARHGAP32, ATP2B1, RUVBL2, RC3H1, GMDS, PCLO, LOC112694756, SYNGAP1, PSD3, ESYT2, PEAK1, SLC38A1, DNAH14, SGPP1, PKM, GALNT15, DENND4C, MRTFA, FBH1, MPHOSPH9, SPTAN1, TBC1D16, ATF7IP2, PTPN1, FAF2,
H2AC6, UGDH, RTN3, GNS, LUC7L3, PNPLA8, RNFT2, SMG7, UBL4A, SREBF1, TUBD1, SAMD8, CNNM2, RCOR1, MAST2, BCAS4, NBEA, RAB3GAP1, NUP88, PLEKHB2, PDPK1, APBB2, NR2F2, GCLC, MARCHF3,
NLK, CCT5, ADARB1, TASOR2, XBP1, ZFC3H1, MTSS1, SLC35F5, LCOR, CRY2, OGA, WWC3, NGLY1, GFOD1, CNOT4, AHCTF1, CNOT10, GPR137C, MYCBP2, WWP1, PLEKHF2, NPNT, MYO9A, XPR1, NFAT5,
MICU1, SSH2, DCAF6, RBFOX2, PRIM2, EPB41L5, TSEN2, ABTB2, PTPN12, FRMD5, EIF4G3, TRIM33, PBX1, PLD3, RMDN1, DCDC2, AMBRA1, MLPH, LIMA1, ZFAND3, ANKRD17, ACSL3, EIF5B, CANX, GPRC5A,
EFTUD2, AUTS2, NR6A1, NPTXR, AKAP13, P4HA1, CBR4, SLC2A13, EEF1D, HEATR5A, HECTD4, DIAPH1, HPCAL1, RPS6KB1, VPS53, PTPRG, RPS3, RPS6KA5, ATP1B3, ST3GAL4, PIAS1, PSMD6, LNX2, R3HDM1, CLTC,
TRAP1, ERC2, SEC11A, WWOX, ZMIZ1, LARGE1, KDM5B, SPTLC2, L2HGDH, CALM1, ATP1A4, ZHX3, HAGH, TRAPPC9, PUS7, MAN1A2, ZNF638, XKR6, SPTBN1, OSGIN2, KRT8, B3GALNT2, FOXO3, PCNX2, NPTN,
CAPRIN1, KMT2C, SMYD3, CNNM4, NCOA1, SLC38A2, DLG1, LRP6, APLP2, ADPGK, HM13, NT5C2, ANAPC16, RAB30, SND1, SMAD3, RNF216, RBM6, SPAG9, NSMCE2, VKORC1L1, WASHC4, ATP5F1E, SLC12A2, TRA2A,
PRMT2, NAV1, SRPK2, BAMBI, LLGL2, DPM1, AOPEP, FUT8, TAOK2, ETFA, GPC6, EXOC6, SNX5, PI4KA, OTUD7A, RLF, UBE2D3, OLA1, TTC17, PREX1, RPLP1, EVL, NR3C1, WNK1, SQSTM1,
ARL6IP1, MTFR1, KRT18, TAF15, TLN2, MBOAT1, USP15, UBE2H, ZSWIM6, MAP3K9, PHF20, ZNF518A, MED13, RASEF, ZKSCAN1, PTGES2, ICA1, PTPN13, NUFIP2, QSOX1, AHCYL2, CPNE3, EFR3B, FOXA1, RBM4,
GARRE1, VMP1, TNRC6C, CLPTM1, GPX4, MNAT1, PPP3CA, LRP11, PCYOX1, DNAJC5, CSNK1A1, POLG2, AAK1, TYW1B, PCYT1A, SLC35H1, ATAD2B, ITGAV, AGTPBP1, ZNF280C, RARS1, ENPP1, CERS6, FOXK1, PUM2,
TOB1, SSR2, ZNF91, JAK1, TTC6, CMSS1, ZFYVE16, ITGB5, WDR43, WDR44, ATP8B1, ADIPOR2, PABPC1, DSTYK, CHPF, PTPN4, EXOC6B, ARHGAP12, KPNA4, PDCD6IP, SUMO2, PTPRK, IFT88, BRF1, MACROD2,
FGF13, H2BC5, PRKCA, PRKCE, NPM1, PPP1R13B, GPR157, ANKS1A, ARIH1, VPS13A, TMTC2, PIK3C2A, SLC20A2, SIPA1L3, SRRM2, ORC5, TXNRD1, EPG5, GREB1L, GATAD2A, NECTIN2, KRT19, POLR1D, TAOK3, ABHD12,
TMEM245, RALGAPA1, ADAM15, TBCA, TMBIM6, BCKDHB, GOLGB1, PRKD2, GSTM3, LAMP2, TESK2, DOCK5, LRPAP1, ZMYM5, H3-3B, RHPN2, PDE8A, CCSER2, RNF4, PPM1D, PCNX4, INTS8, TRIO, CADPS2, ANXA2,
EPHX1, RPS5, CREB1, ST3GAL1, YWHAZ, RANBP17, CD164, RTN4, TBC1D8, CRK, ZNF124, DNAJC1, SEPTIN7, SYTL2, RPS16, VCL, ATP11B, RPS8, FOXRED2, SGMS1, ZNF609, RSL24D1, DNAJB6, HS6ST3, BASP1,
FAM13B, SLC9A1, DCXR, TRNT1, ABTB3, SSBP2, PSME4, TUBB4B, ARFIP1, RNF115, TMEM165, UBR3, GPATCH2, TM7SF2, COX8A, FBXW11, ABHD18, CHKA, MYOF, H1-10, BRD2, KNL1, ZYG11B, EEF2, CCDC47,
SLC30A9, ACYP2, NPAT, LRBA, HMOX2, TPM4, ERC1, HSDL2, UACA, SLC39A6, MIB1, FAM234A, ATP5F1B, DNAJC16, HNRNPC, GANAB, FAF1, TRIM37, TRIM66, FARSB, SPTSSB, UBR5, FNBP1, NQO1, SLC38A10,
FUBP3, OAZ1, LRCH3, MAN1A1, ZFAND6, GPHN, TMEM50A, CRKL, POLR3E, GATAD2B, MARK3, EPPK1, CTNND2, HSP90AA1, VPS72, TMEM178B, UBE3A, ARIH2, KDM6A, BTBD7, STK24, TBCE, PARN, KDM4B, EIF1,
TXNDC16, TNRC18, HERC1, GAPDH, ATP13A3, RPL28, EIF2B3, UBAP1, JPT1, ARFGEF3, DENND4A, HADHA, PRKAR2A, PKIB, ELOVL7, MAP3K3, TRAFD1, SYAP1, EEFSEC, NCOA3, THOC2, DPYD, PAWR, VPS13C, DGKZ,
PCBP3, ABCC5, EIF5, DHRS7B, GATA3, PSMD12, ATXN1, PPP6R3, PPA1, CEP350, TSC22D2, CDYL, CCNL1, TOP1, H2BC8, BTBD1, CA2, TENT5A, TARS3, ELF3, ENSA, PAFAH1B1, LARP1B, SLC19A2, GOLPH3,
GNA12, PGCKA1, RBPMS, RAB11FIP3, ACAP2, MIDEAS, GPATCH2L, WDR70, PLCB1, TEX14, GSN, GLCCI1, PPM1E, FAM91A1, ATOSA, UBE2G1, WDR27, PSMC5, P4HB, MAP2K4, CYP20A1, PTEN, ITPR2

Down-regulated or lower (500):
ZNRF1, BLVRB, RAB22A, INPP4B, TRANK1, ZBTB7A, JMJD1C, SAPCD2, HSPB1, ARHGAP24, POLK, PA2G4, LRRFIP2, SP100, CCT3, PGR, CLASP1, KRT80, CCDC170, RPL7, ZHX2, MLLT10, RPL37A, GTF2IRD1, HUWE1,
TMPRSS4, ARHGAP21, RORA, ACTN4, FMN1, RAB10, MTDH, RPL6, RIGI, PRDM6, SLC4A10, PDXK, ESR1, MSH2, UVRAG, YWHAB, PLXNA4, WASF2, IDH2, PLXDC2, TRIM56, FAM168A, AGR2, MBD5, NUCKS1,
NECAB1, MZT2A, POGZ, SEMA3C, KMT5B, UBE2M, JADE2, FBP1, LY6E, RGS6, NUP107, FBXL17, GIPC1, TMC4, NALF1, FHIP1A, SIPA1L1, PKN1, TENM3, ANO10, MYO5C, TAGLN2, EPHA6, CELSR2, RPAP2,
EPB41, TUBB, CADM1, XYLT1, SH3BGRL, PPP2R5E, KAZN, NUDT3, GFPT1, ATRNL1, TCF7L2, IRS1, PRLR, SPNS1, HMGB1, ARID2, RPS11, RPS29, STAG2, CNKSR3, ERBB3, CCND1, CLIC4, ADAR, NHP2,
SPIDR, ARFGEF1, RNF24, TOP6BL, HERC6, CACNG4, PLCB4, LRSAM1, LONRF2, RERG, DOK7, LRMDA, EMP2, TANC2, NELFA, COL4A5, ARHGAP11B, RAB31, RPL35A, DBNDD1, LDLR, ERBIN, S100A11, CALML5, BRIP1,
VGLL4, COX6C, CUTA, SACK1B, MUC16, CALR, RPL15, TMPO, SMIM14, ATXN7L1, PLEC, SHANK2, RBM47, PAPSS2, NCKAP5, PRR12, SGCG, MKI67, PRICKLE2, COBLL1, TPT1, ZFHX3, ASF1B, CIZ1, MIS18BP1,
CAPNS1, CCSER1, POLDIP3, CRIP2, NRG3, HMCN1, PAN3, RPS19, ARTN, CDV3, YWHAE, IFNAR1, SLC24A3, CXXC5, GTF2F1, DNAAF9, ZMYM4, WIPF1, TNPO2, ABAT, NIPAL2, MGMT, RPS17, CC2D1A, SVIL,
MAP3K2, SYTL4, DYNC2I2, THSD4, ENO1, LGALS3BP, DDAH1, CERCAM, OPHN1, SPG11, TOP2B, FCHSD2, IQANK1, TMEM164, MAST4, MAP2K5, PBX3, ATAD2, ESYT1, THRB, STARD13, DNMBP, CCND3, ELP2, DSCAM,
PTPRA, WDR59, PTMA, SETDB1, CPA6, FZR1, KCNMA1, TBL1XR1, MUSK, TIMP1, DAAM1, SLC6A14, CTSD, APOD, COPE, SYT7, RDX, NEBL, LSG1, SULF2, RPLP0, BCL2, TMSB4X, TMEM205, RPS24,
DDB2, EEF1A2, RREB1, IFI6, DDX24, ANKRD11, SCUBE2, HEATR6, SRSF4, JAK2, PARD3, PRPF40B, PHF14, ELOVL6, SMIM44, TBC1D32, PERP, PIGB, CYRIB, ADAMTS19, CD63, RALGPS2, TMEM150C, EIF4G1, ZDHHC20,
GSE1, TGOLN2, EMSY, MBTPS1, TFF3, SCD, GALNT6, BCAS1, NXNL2, TIMELESS, BRWD1, CARM1, PMEPA1, NFIB, DLC1, PRC1, PARD3B, MREG, SNX29, HRNR, LDLRAD4, ZNF703, NHSL1, SERPINA3, ARID3A,
MTHFD1, RPTOR, FDPS, NOS1AP, LRFN4, IMMP2L, SULT2B1, GABPB2, ATP8A2, AREG, THOC7, HNRNPU, ZNF785, HCFC1, AMZ1, PHIP, LMBR1, RFX7, MYO16, PPCDC, RPS2, MAGED2, CSDE1, ZRANB3, TPM3,
GALNTL6, CDC73, CYB561, NSD1, CHCHD3, MALRD1, GRHL2, FKBP8, CACNA1D, SYT12, PDS5A, IGF1R, IGFBP5, MAP4K3, TP53, FGF12, AHNAK, NCAM2, KYNU, DHRS4L2, LMNA, RHOD, NRCAM, DNAJC22, RPL14,
MZT2B, IFITM3, SRGAP1, OSBPL9, PDS5B, ERBB4, GNAI2, HIPK2, MUC1, LRP1B, SPTBN2, NCOA2, GFRA1, EPHA4, TPR, SIDT1, SYT1, B4GALT1, NFATC2IP, HS3ST3A1, MAPK3, CASK, CFLAR, MAML3, KDELR1,
RPS4X, CHLSN, CASZ1, NPAS3, FANCC, COG5, ESRP1, ATP9A, EIF3B, LRP10, RPL30, ST8SIA4, RPL29, DIDO1, MAP3K1, MYO1E, ASAP2, MAVS, SEPTIN9, SLC7A2, BAZ1B, MAP4, MPP2, LARP1, NF1,
NTN1, SCMH1, NAALADL2, ORAI2, COMMD10, BPTF, TTC28, WWC1, FHIT, MSI2, ASCC3, SDK1, PACS1, RAD51B, TMCC1, CHD9, MDM2, HDLBP, LAPTM4A, ANKS1B, GNAQ, PALLD, MECOM, SAMD1, RERE,
TANGO6, MAGI3, CAV1, GNGT1, PLK2, IFI27, BMP7, TET2, DSPP, JARID2, RPL13A, CD151, KDM2B, KCNK6, ZBTB4, TLK2, MCM7, CREBBP, ABCA12, PHF21A, MAP3K20, FXYD3, PTBP2, S100A10, DHX32,
UNK, PTPRF, ZMYND8, ANK3, ADCY1, SLC25A2, MED13L, ANP32B, SH3BP5, NHERF1, CUX1, ITGB4, SET, ILF3, RPS18, TFF1, NFATC2, HDGF, DNMT1, SYNE2, ITPRID2, STRN3, TAPBP, HECTD1, PLEKHA6,
IL27RA, MUC5B, LPCAT1, HECW2, GNAS, RAI1, KTN1, INO80D, NINL, MTA3, KIAA1217, ADGRG6, CMIP, HIP1, EPHA7, PHB1, CHD4, TSPAN15, SLC7A1, DEPTOR, LYPD6B, DDR1, IRAK1, PARD6B, USP32,
PFN1, OXR1, EXOC4, NCOR2, MACC1, CAPN8, EIF2AK2, PPP2R5C, MB21D2, DST, SPSB1, CLDN4, RACK1, TACC1, TOPBP1, HACD3, FANCA, PCDH7, RNF213, MYH14, RPS7, GREB1, ING5, IGSF1, PHB2

Gene set: MCF7 JQ1 100NM 24H
